Set: BRD-K75081836_-666_MCF7_6.0_h_10.0_um
Species: Homo sapiens
Database: Harmonizome dataset LINCS L1000 CMAP Signatures of Differentially Expressed Genes for Small Molecules
Set type: small molecule perturbation
Association: gene-small molecule associations by differential expression of gene following small molecule perturbation
Measurement: gene expression by L1000 assay

Increased expression (171):
ATP6V1D, TUBB2A, MAGEB2, CITED2, FN1, GSTA4, GNAI2, PRKCB, TKTL1, CCND3, SLC46A3, SLC24A3, DMPK, PRSS21, SMARCD3, ME1, SPTSSA, KCNN3, MLEC, ALDH2, RRAS, MAN2A1, MARCHF3, TNS1, LIMA1,
TSPAN12, CP, TUFT1, STX1A, RIOK3, IDH2, ANXA6, ACO1, FGF9, GRN, LPXN, NOSIP, CD55, LPCAT1, MXRA7, TMEM41B, MVP, COG5, RGS10, POR, DNAJB9, RBP1, EPB41L2, PBXIP1, OGA,
NDRG1, FAM117A, C1QTNF3, DBI, AGFG2, TMSB15A, LMO3, LGMN, NT5DC2, MSN, NLRP2, ALDOC, ASNS, 1060P11.3, SAT1, TXNIP, CA1, MGST3, CAP1, STXBP1, DHCR7, KCTD5, BPGM, ROGDI, ITGB2,
ITGA5, DAPK1, MID1, YPEL5, SEPTIN6, PHYH, IGFBP5, GLRX, TIAM1, MAPRE2, CDKN1C, MLF1, LPIN1, SKAP2, RAD9A, PNMA2, SLC1A1, BNIP3L, CORO1A, CTR9, SLC25A4, HSD17B11, TM7SF2, ASMTL, GADD45B,
VIM, MSX1, STAB1, NQO2, RTN2, RAB11FIP1, POLR2J, SNX11, LTA4H, PCK1, MT1X, CREG1, ADGRE5, HLA-B, GATA6, ABCG1, INSIG1, ANOS1, PRAME, COTL1, TFPI, VAMP1, NCAM1, AAMDC, GRK5,
TMEM158, SHROOM2, HSD17B6, IDI1, SLC2A3, CKB, EPAS1, BLVRA, NMT2, KLHL24, CAPG, STOM, CALCOCO2, MAPT, AGT, GNA11, MAP1LC3B, LCK, SOX11, CTSA, ACOT7, GSDMB, PLA2G15, GSN, IL2RG,
ITM2A, FOLR1, TIPARP, GNS, ETHE1, GM2A, ITGA6, FOXO4, SERPINB9, PEG10, GSTP1, ISG15, CEACAM1, NPC1, GMCL1, FUCA1, IMPA2, IL32, SLC6A8, CHI3L2, REEP1

Decreased expression (132):
- RRS1 (regulator of ribosome synthesis 1)
- ARID1A (AT-rich interaction domain 1A)
- EXOSC8 (exosome component 8)
- XBP1 (X-box binding protein 1)
- CPE (carboxypeptidase E)
- ESR1 (estrogen receptor 1)
- ANP32B (acidic nuclear phosphoprotein 32 family member B)
- TFF1 (trefoil factor 1)
- GATA3 (GATA binding protein 3)
- LAMB1 (laminin subunit beta 1)
- MLPH (melanophilin)
- PNN (pinin, desmosome associated protein)
- CSDE1 (cold shock domain containing E1)
- FHL2 (four and a half LIM domains 2)
- ZFP36L2 (ZFP36 like 2 zinc finger CCCH-type)
- MME (membrane metalloendopeptidase)
- POLR3E (RNA polymerase III subunit E)
- DACH1 (dachshund family transcription factor 1)
- AMMECR1 (AMMECR nuclear protein 1)
- ZHX2 (zinc fingers and homeoboxes 2)
- SMNDC1 (survival motor neuron domain containing 1)
- C2CD5 (C2 calcium dependent domain containing 5)
- TACSTD2 (tumor associated calcium signal transducer 2)
- IRAK1 (interleukin 1 receptor associated kinase 1)
- JADE2 (jade family PHD finger 2)
- MYC (MYC proto-oncogene, bHLH transcription factor)
- HNRNPH1 (heterogeneous nuclear ribonucleoprotein H1)
- CYP1B1 (cytochrome P450 family 1 subfamily B member 1)
- ZNF217 (zinc finger protein 217)
- NUP50 (nucleoporin 50)
- GPM6B (glycoprotein M6B)
- ZMIZ1 (zinc finger MIZ-type containing 1)
- CD58 (CD58 molecule)
- RIPK2 (receptor interacting serine/threonine kinase 2)
- GREB1 (growth regulating estrogen receptor binding 1)
- EIF5 (eukaryotic translation initiation factor 5)
- SENP6 (SUMO specific peptidase 6)
- FZD6 (frizzled class receptor 6)
- GTSE1 (G2 and S-phase expressed 1)
- GPX2 (glutathione peroxidase 2)
- MSMB (microseminoprotein beta)
- CTBP2 (C-terminal binding protein 2)
- TLCD3A (TLC domain containing 3A)
- CXCL14 (C-X-C motif chemokine ligand 14)
- COL1A1 (collagen type I alpha 1 chain)
- NSMAF (neutral sphingomyelinase activation associated factor)
- IGF1R (insulin like growth factor 1 receptor)
- SLC35F2 (solute carrier family 35 member F2)
- SPDEF (SAM pointed domain containing ETS transcription factor)
- WEE1 (WEE1 G2 checkpoint kinase)
- GUCY1A1 (guanylate cyclase 1 soluble subunit alpha 1)
- CREBBP (CREB binding lysine acetyltransferase)
- EREG (epiregulin)
- PPIF (peptidylprolyl isomerase F)
- KRT14 (keratin 14)
- USP7 (ubiquitin specific peptidase 7)
- EIF5A (eukaryotic translation initiation factor 5A)
- NRIP1 (nuclear receptor interacting protein 1)
- NPY1R (neuropeptide Y receptor Y1)
- GAS2 (growth arrest specific 2)
- PARP2 (poly(ADP-ribose) polymerase 2)
- YWHAE (tyrosine 3-monooxygenase/tryptophan 5-monooxygenase activation protein epsilon)
- KCNK1 (potassium two pore domain channel subfamily K member 1)
- POSTN (periostin)
- PLK2 (polo like kinase 2)
- KEAP1 (kelch like ECH associated protein 1)
- SEC22B (SEC22 homolog B, vesicle trafficking protein)
- CCND1 (cyclin D1)
- SPON2 (spondin 2)
- NBN (nibrin)
- PRPS2 (phosphoribosyl pyrophosphate synthetase 2)
- TFAP2B (transcription factor AP-2 beta)
- BCAS2 (BCAS2 pre-mRNA processing factor)
- TMPO (thymopoietin)
- USP22 (ubiquitin specific peptidase 22)
- CYB561 (cytochrome b561)
- THBS1 (thrombospondin 1)
- SFRP1 (secreted frizzled related protein 1)
- LSM6 (LSM6 homolog, U6 small nuclear RNA and mRNA degradation associated)
- WWP1 (WW domain containing E3 ubiquitin protein ligase 1)
- RAB25 (RAB25, member RAS oncogene family)
- CDKN1B (cyclin dependent kinase inhibitor 1B)
- TBX2 (T-box transcription factor 2)
- ATF1 (activating transcription factor 1)
- PDGFA (platelet derived growth factor subunit A)
- TWIST1 (twist family bHLH transcription factor 1)
- MRPS30 (mitochondrial ribosomal protein S30)
- ATF5 (activating transcription factor 5)
- BEX1 (brain expressed X-linked 1)
- TBC1D9 (TBC1 domain family member 9)
- TP53 (tumor protein p53)
- SUV39H1 (SUV39H1 histone lysine methyltransferase)
- NR2F6 (nuclear receptor subfamily 2 group F member 6)
- ZBTB20 (zinc finger and BTB domain containing 20)
- AKAP8 (A-kinase anchoring protein 8)
- SOX4 (SRY-box transcription factor 4)
- TMT1A (thiol methyltransferase 1A)
- PRR7 (proline rich 7, synaptic)
- SPINT1 (serine peptidase inhibitor, Kunitz type 1)
- WDR43 (WD repeat domain 43)
- TPBG (trophoblast glycoprotein)
- RGS5 (regulator of G protein signaling 5)
- ARGLU1 (arginine and glutamate rich 1)
- RCN1 (reticulocalbin 1)
- CA12 (carbonic anhydrase 12)
- PLK1 (polo like kinase 1)
- C6orf62 (chromosome 6 open reading frame 62)
- ALDH3A1 (aldehyde dehydrogenase 3 family member A1)
- SFPQ (splicing factor proline and glutamine rich)
- DKK1 (dickkopf Wnt signaling pathway inhibitor 1)
- ID1 (inhibitor of DNA binding 1)
- SLC7A1 (solute carrier family 7 member 1)
- ELF1 (E74 like ETS transcription factor 1)
- SPRY2 (sprouty RTK signaling antagonist 2)
- KRT19 (keratin 19)
- CXCL12 (C-X-C motif chemokine ligand 12)
- TSKU (tsukushi, small leucine rich proteoglycan)
- MARCKS (myristoylated alanine rich protein kinase C substrate)
- ADIRF (adipogenesis regulatory factor)
- ADD3 (adducin 3)
- MECOM (MDS1 and EVI1 complex locus)
- PSCA (prostate stem cell antigen)
- STC2 (stanniocalcin 2)
- ADAM12 (ADAM metallopeptidase domain 12)
- IRS2 (insulin receptor substrate 2)
- SMAD3 (SMAD family member 3)
- CTBP1 (C-terminal binding protein 1)
- ZNF512B (zinc finger protein 512B)
- ECPAS (Ecm29 proteasome adaptor and scaffold)
- NCOA2 (nuclear receptor coactivator 2)
- UBE2E3 (ubiquitin conjugating enzyme E2 E3)
- GABPB1 (GA binding protein transcription factor subunit beta 1)
